Organism: Homo sapiens
Source: Harmonizome dataset GEO Signatures of Differentially Expressed Genes for Viral Infections
Set type: virus perturbation
Association: gene-virus associations by differential expression of gene following viral infection
Measurement: gene expression by microarray

Increased expression (300):
LOC100996579, DDX55, POTEC, STOML3, LRRC55, USP37, EIF2AK2, TRIM38, FASTKD5, IFITM4P, SLC17A8, LAG3, TNFAIP3, NCOA7, HSH2D, RTP4, LOC100131929, NXT1, GABRA6, SNAI2, PHLDB2, TARS1, ZC3H12A, KRT25, TRIM22,
KDM6A, HLA-G, AK2, PMP2, LAP3, TMEM64, CRYBA1, DDO, DRAM1, KIAA0408, HSPA6, LRRN4, PAPOLG, ZC3H12C, IFI6, PGR, NPTX1, SNRPB2, PCGF5, PANX3, SLC3A2, AEN, DIO2, HLA-E, FNIP1,
CBLL1, PPP1R15B, NFIC, ENKUR, PANK3, SUCO, GTPBP2, DBF4B, SSR3, TSBP1, DENND5A, ANKRD11, MGC16142, TAT, IFITM1, PRR14L, LGALS9C, RMI1, ZNF668, BDP1, PYGM, FAR1, IL17F, ANGPT2, ZNF595,
RHEBL1, ACOT2, SECISBP2, ITGB3, IQUB, ZNF812P, ABTB2, HBEGF, SP140L, TCERG1L, CBFB, CH25H, IFI16, PRSS30P, MAPK8, ZNF398, PSMA1, NLRP9, SLC27A6, NUAK2, NUP85, C17orf78, PDZD2, WDR75, OIT3,
FAP, PTPN12, GRB10, KLRA1P, SLC7A14, GABRG3, SLC38A2, LAMP3, PARP14, PNISR, KCNE4, PNLDC1, SEMA3A, SBDS, KBTBD7, LOC399491, PPIL1, MAGEA9, PCF11, DCUN1D5, TAF7, RSPH4A, ZNF441, DKFZP547J222, FLJ31715,
FSTL5, DNAJA1, MBLAC2, LOC286191, ADAMTSL3, ANKRD37, KLRC2, SPDYE5, MED17, PDE12, DR1, PAK3, PPBP, HHEX, ADAR, LOC100506548, TRIM69, TRAF3, AUNIP, AIM2, PTGER4, LEAP2, RPL36AL, LOC100505592, RYBP,
RBAK, HSPB8, GPBP1, SRP19, MSX2, F13B, PLA2G2D, MCPH1, ACMSD, RNF168, ZNF674-AS1, CCDC88C, COPS9, IFNB1, CASP5, LOC100506544, YTHDC1, SAMHD1, TENT5A, LOC283665, STARD4, CAGE1, HES1, BST2, LOC100505474,
LOC100129620, MRPS10, SLA2, TMEM106A, CETN4P, CGB1, PFKP, SERTAD4BP, LRAT, TEKTL1, LCAT, CYP51A1, LMO7, LYST, UCHL3, GPR45, AMMECR1L, ALDH8A1, H2AC16, MTF1, IL12A, TRIM11, DTNA, PAPLN, SAP30BP,
HSPA4, NMT1, NUP58, TRIM48, SNX29P2, MICB, SMG1, PRKCE, SERPINB5, SYNPO2, YEATS2, GMEB2, TIFA, XYLB, PLD6, TUBD1, C19orf12, KLHL2, ARHGAP30, ERAP1, SCN11A, APOB, UBQLNL, CCT5, MYNN,
GCG, NOP10, ZNF697, LGALS9, IFI27, DNAJA3, RNF19A, OTUD4, TPRKB, MEP1B, OR52B2, EIF2S1, OAS2, TBX3, RASGRP3, DMBT1, FAM234B, TMPRSS11D, NOL10, SNIP1, MKRN2, MRPL35, TGIF2, PDGFA, AP5B1,
FEZ2, PARP12, LECT2, MX2, OAS3, DDX24, CTDSPL2, DNAJB6, KRT34, KHDC4, USP41P, MAP4K5, FHAD1, NEFH, OVOL1, TMEM209, SNRPF, TENT4B, TMEM109, PYGO1, SPANXD, SLC1A3, HDAC9, DPY19L2, FAM241A,
LYSET, STON1-GTF2A1L, ACTG2, ARL5B, ARF1, IFNA21, ETV7, SFTA1P, ZNRF3-AS1, AURKB, RTKN2, ABCE1, OAS1, IRF1, MTMR1, TMPRSS9, SNORD22, POLR2H, MYOM2, SIRPB2, PDLIM5, CRISPLD1, ZBTB33, ZNF195, HEY1

Decreased expression (300):
SUGT1P3 AIF1L CUX1 SMARCA1 DGKB FAM20C GATM SHANK2 SERINC5 NPFFR1 ZNF541 INTS3 NT5DC1 STRAP DOCK11 IFT80 ARHGEF10L TANC1 NME9 CD164 LIPC SIGLECL1 SIRT3 ATG4C GALNT11
SOS2 KCNJ16 GPR161 CA4 PDK2 SGPP2 IGFBPL1 KATNAL2 NFE2 CTNNBIP1 RPL10A RAI1 TMEM143 ELMOD2 SORT1 NCOA3 PLIN5 APOE CEP19 RALGAPA2 SLC16A2 PCDHB10 CENPF KLK7 MIR133A1
RIBC1 KATNIP PRSS33 TOP1MT DYRK3 SLC25A42 MCCC1 SH3PXD2A BECN1 NGEF HTRA3 CTDSPL GNG7 PLEKHF2 PPFIA2 ARHGAP5-AS1 BMP3 ROPN1 EFHC1 THBS3 PIK3CD VIPAS39 SIX5 LOC643406 ARL6IP5
ERLN NF1 CXXC4 LYRM9 CTNNB1 NTF4 HHAT ATP2B4 CCDC25 SEMA3D POLH SYTL2 KCND2 TNFRSF1A SYT11 TASOR RRM1 SORBS1 CRYM CD2 LTK MRGPRX3 HNF1B ATP8B3 NAB2
MAJIN PMEL MLPH TMT1A LOC100996455 PIH1D2 PCM1 CPNE1 CAPS CTSB FCHO1 PROX1 DPYSL2 PPP2R5E PROC TMEM183BP DSTN ZBBX RAB3B CLCNKA LOC100287704 GLRX WIPF3 CYP1B1 AQP3
STK31 HHIPL2 PCYT1B RAG1 ABCA1 BIVM NFIL3 NPEPL1 RHAG SLC2A2 KLHL35 DNAAF9 FOXP2 C3orf18 ADH1A CBX7 LY75 DOCK1 MUC5AC SEC63 DACT3 PRRX2 LAMP2 SIAE CSRNP3
ABCA17P KIF3C OR4C1P ACAP2 FBXO2 RCAN2 SPTBN4 MMACHC CHN1 PLCB1 TMEM61 DNAAF3 C8orf34 UBL3 NAV1 PRICKLE2 DEPDC5 SSBP3 BLTP1 RXRA LRP10 PPP6C DCX DAPK1 LINC00301
SELENBP1 SHMT1 RPS6P6 OLFML2A APMAP FKBP1B RAB37 EPHA7 CST9 LRRC20 CASTOR3P AQP1 EDIL3 ALDH6A1 ABAT SUSD4 BBS9 CXCL17 ST13 IGBP1 S100A4 GID8 LOC100422737 NUDT13 TTF1
ENG FAM3B LRIG1 OPHN1 IL1R1 CALHM3 PPP2R5C CFAP95 TREML2 HSD17B2 LGI4 PEAK1 DZANK1 GARNL3 SPATA4 RARRES2 FAM149B1 PKHD1 ESPL1 MAGEB6 CMYA5 ETV6 FXYD3 DOCK4 AHCYL2
NPTXR FBLIM1 HNRNPA1L2 TBL1X C15orf62 CFAP299 SYNE2 TEX55 TBC1D8 ATM TRERF1 TMC5 ADAM21 BMI1 KIF25-AS1 B3GNT9 TTLL5 TACC2 CYP4F3 TRPM8 LINC00174 CD96 ANKRD29 ARMH1 COL14A1
VWA1 ADGRA3 PNKD TAPT1 DCAF6 FAM107A VAV3 GPR174 HCAR1 LNPK ST3GAL5 ITM2A CAST KLHL13 DENND2C TGOLN2 RPL10L PPP1R1A SYT8 CDAN1 TNRC6B TBC1D1 RPS20P27 ACP3 MRPL43
EGR1 PPP1R3C RNASEL IMPA2 VRK2 L3MBTL4 JAZF1 NEIL1 WDR86-AS1 GNL1 PPP1R36 MCF2L GLG1 FAM81B LRRC10B SRCIN1 PROS1 LOC388882 LRBA RPL14 COL1A2 CORO1B FNBP1 GNAQ CCDC121

Gene set: A-Netherlands-602-2009(H1N1)_48Hour_None_GSE40844
Study: GSE40844
Link: http://www.ncbi.nlm.nih.gov/geo/query/acc.cgi?acc=GSE40844
